# BRD-K06816133

Organism: Homo sapiens
Source: Harmonizome dataset LINCS L1000 CMAP Chemical Perturbation Consensus Signatures
Set type: small molecule perturbation
Association: gene-small molecule associations by differential expression of gene following small molecule perturbation
Measurement: gene expression by L1000 assay

Decreased expression (1):
- GAPDH (glyceraldehyde-3-phosphate dehydrogenase)
